Clpp KO mouse GSE40207 sample 1576
Mus musculus, Enrichr library Gene Perturbations from GEO

Study: GSE40207
Set type: genes differentially expressed after knockdown, knockout, mutation or overexpression of the named gene
Resource: http://www.ncbi.nlm.nih.gov/geo/

Up-regulated or higher (291):
Tent5a, Parp12, 4930442P07Rik, Cldn11, Gstm3, Tsx, Ucp1, Agt, Ctdspl, Lamc3, Dkk3, Fyn, Ccnb1ip1, Tagln, Irgm1, Brca2, Ifi27, Smim1, Cyp2e1, Gbp3, Tubb5, Ptprc, Serpina3g, Psmb8, Qpct,
Ms4a7, Cyp17a1, Fabp5, Ifi205, Chac1, Cd274, Slc52a3, Iigp1b, Smoc1, C1qc, Wt1, Prss35, Cst12, Scd1, Irgm2, Fasn, Atf5, Xlr4b, Trim25, Fgf12, Slc7a8, Cnn1, Fgl2, Cyp2b13, Fthl17e,
Hmox1, D9Wsu90e, Acsbg1, Hsd3b1, Gbp2, Me1, Cers6, Ccl8, Psat1, Fam236e, Tgtp1, Pld3, Trpt1, Defb19, AI132709, BC023105, Cmtm3, Phgdh, Timp1, Myo7a, Folr1, Aldh1l2, Lgals3, Mthfd2, Igfbp2,
Inha, G6pdx, Cst9, Lgals3bp, Bex1, Tceal9, Vim, LHFP, Cfd, Dtx1, Rhox13, Oasl1, Eppin, Gnasas1, Myl9, Alb, Nmi, Slf2, Tmem86a, Rbp1, Cgn, Usp18, Crtap, Mars1, Mlana,
Fkbp6, Zfp275, Tmem51, Trib3, Ftl1, Lonrf3, Nupr1, Btg3, Akr1cl, Star, Bhmt, Ly6e, Ucp2, Apol9a, Ppp1r15a, Yars1, Dazl, Fmr1nb, Gm9706, Dmrt1, Id4, Rbmy, Sparc, Ifi44, Jchain,
Ndrg1, Ifih1, Akr1b8, Slc3a2, Gltp, Ddx60, Vsig4, Uchl1, AU015836, Efhd2, Tspan4, Magea3, Asns, Magea13, Mcm6, Emp3, Rpl12, Bgn, Pwwp3b, Lilrb4a, Cxcl13, H2-K1, Col18a1, Irf9, Mgarp,
Phf11a, Ccnd1, Zfp568, H2-L, Bex3, Tcf21, Scara3, Gsta4, Ptgr1, Tmem176b, Ctss, Marcksl1, Maged2, Gm2a, Ugt1a6a, Vasn, Trim30a, Phlda3, Magec2, Vcam1, Ptgis, Klk1b27, Nlrc5, Gars1, Tuba1b,
Aard, H2-Eb1, Prss50, Lsr, 4432414F05Rik, Ifitm3, Ifit2, Pde3b, Shbg, Ptgds, Insl3, Ddit3, Eps8, Trim47, Ifit3, Ephx1, Mpzl1, Basp1, Ly6a, Gadd45b, Rhox5, Dmbt1, Shc4, Ccn2, Slfn8,
Osr1, Tex101, Gstm2, C1qb, Tyrobp, Irf8, Cytip, Aldh1a7, Samd9l, Dmrta1, Nr0b1, Gbp7, Igkj1, Tmem184a, Rsad2, Ifit1, Igtp, Ifi47, Gstt2, Oasl2, Bex4, Cyb5r1, Rnf213, Xaf1, Apoc1,
Tpbgl, Oas1g, Tuba1a, Tmem163, Etnppl, Mrc1, Meiob, Serpina5, Olfml2b, Wtip, Tceal8, Cyp26b1, Stat1, H2-M3, H2-T10, Tcf24, Gbp10, Mpeg1, Cyp2b9, Itih5, Gstm6, Appl2, Rtp4, Clic1, Fcer1g,
Tmem45b, Ca3, Adh1, Aldh1a1, C1qa, Klk1b24, C2, Cited1, Igfbp3, Irf7, Trim30d, Amhr2, Pdlim3, Tmem114, Fmo3, Gstm1, Timp2, Ugt1a9, Iars1, Ccl5, Slc7a5, Myl7, Hddc2, Gsta2, Tnni1,
Mir17hg, Aqp8, Oas2, Cdo1, Ifi27l2a, Flna, Sars1, Gclm, Ncoa7, Lama1, Cd74, BC055324, Nfkbia, Ly86, Adipoq, Rab31

Down-regulated or lower (308):
Lipe 1700020N15Rik Spata6l Kcne3 Ccdc198 BC048671 Hsd3b5 Saxo5 Arc C730036E19Rik Ctnna3 Spmip3 Spag7 Rpl3l Pwwp2b Cep19 Adat2 Camk2n2 1700012A03Rik C030014I23Rik 4930449I24Rik Armc12 Map2 Tmco5b Zfp354b
Csrp3 Clpp Acsbg2 Spata17 Ubl4b C87436 Fam89a Lyzl4 BC089491 4930406D18Rik Kif17 Spam1 Tex35 Dnajb8 Mup1 Meak7 1700129O19Rik Crisp1 Mterf2 Cib4 Lpcat2b Mogat1 Odf1 1700001O22Rik Inhbe
Hnmt A930018P22Rik H2al3 Gpr15lg BC048562 NAT6 Noct Dct Trp53tg5 Prss54 AI507597 Hpcal4 Prkcq Rsph14 Tmem150c Tex13a Zan 1700012D01Rik Spatc1 Speer3 Catsper3 Nubpl Mmel1 Gm21283 Tex50
Sirpb1a Fimp1 Adam26a Glrx2 1700022F17Rik 4930578I06Rik Antxr2 Izumo1 4931403G20Rik Aptx 1700019P21Rik Mup5 Dydc2 Fam110a Lypd8l Catsper1 Proca1 Oxct2a Pmfbp1 Spmip9 Vwa3a Lgi1 2810408I11Rik Adam34 Tssk6
Fhdc1 Triml1 Cfap97d1 4921539E11Rik Spem1 Actrt1 Dgkh Ccdc70 Actrt2 Peli2 4930517O19Rik Prl Slc22a3 Izumo3 4930592I03Rik Inpp1 Spmap2 4930570E03Rik Zfp821 1700048F04Rik Spn-ps Fam81a Eif4e 1700061F12Rik Sofu1
Camk2b Clpb Fam24b Saa2 H2ap Txndc8 Slc10a2 4921522P10Rik Tiam2 Iqcm Iqcf4 Gpr22 Chac2 Bpifa3 Ubqlnl Slc34a2 Trim54 Fscn3 4930571K23Rik H2bl1 4930455C13Rik Lcn8 Tmem247 Macrod1 Spmip11
Aldoart1 Bmyc Hspa1l Spata3 A730035I17Rik Ckmt2 Noxred1 Cimip6 Spink8 BC024137 1700034J05Rik Aatk Gh Susd4 Ovol2 Sema4a LOC102638080 H3c15 Cabs1 Spaca7 Kctd16 Ubqln3 Zfp474 Mal2 Cldnd2
Ddi1 Dio1 Steap4 1700016H13Rik Septin4 Tsga13 Wbp2nl Abcg2 Cxcl14 1700012O15Rik Cimap1b Ica1 Moxd1 Cck Spmip8 Gm614 Pfkfb1 Pldi Mtnr1a Carlr Hdac11 Serpina4-ps1 Fam187b Abcb4 Alas1
Lelp1 Stum Fitm1 Etfbkmt 1700061N14Rik Fam217a Adam21 4930471G03Rik Paqr9 Actl7a Cd96 Adam6a Lrriq4 Cd46 Ccdc202 Abhd2 Ppm1j Fam220a 6430537K16Rik Usp50 Armh4 1700020A23Rik 4933405O20Rik Kcnu1 4933402C06Rik
Poc1b Fam221b Bcl2l14 Amph 4933425D22Rik 1700013G24Rik Amn Tex52 Trim42 Slfnl1 H3c14 Mcf2l Dhrs4 Plin4 Serpina12 Lrrc69 Ccdc159 1700030J22Rik Rai2 Tex44 Gm19395 Prr27 Cdkn1c Pdzk1 Chn1
Fam3b Krt88 Spata25 Kcnb1 Cfap144 Nrgn Ttc39c Tsks AY702102 Tppp Mroh9 Pla2g10 1700009J07Rik 4921517D22Rik Mbd3l1 Tmem225 Saa1 Tex55 Prss55 1700008P02Rik Cyp4a12a Phlda1 Prm3 Zdhhc25 1700016P04Rik
Egln3 Col22a1 5031439G07Rik Celf5 Sult5a1 Ubxn8 Ftmt Suox Spata46 Plbd1 Cct8l1 Ccdc179 Cby2 Cyp7b1 Ift70b Btbd35f21 Akap4 Gm2788 Pdilt Slc22a7 4930564C03Rik Tmem53 Gpc1 Nudt16l2 Gm9748
1700120B22Rik Irgc Rnf125 Akap1 Tex46 Wdr64 4930584F24Rik Otub2
